CPC013 ASC 24H-BRD-K76236182-10.0
Homo sapiens, Enrichr library LINCS L1000 Chem Pert

Set type: genes differentially expressed after treatment with a drug or compound
Resource: https://clue.io/

Up-regulated or higher (57):
- NPRL3 (NPR3 like, GATOR1 complex subunit)
- MVB12B (multivesicular body subunit 12B)
- AKIRIN2-AS1
- RPL23AP7 (ribosomal protein L23a pseudogene 7)
- TATDN2 (TatD DNase domain containing 2)
- DEFB1 (defensin beta 1)
- AKT1 (AKT serine/threonine kinase 1)
- ADARB1 (adenosine deaminase RNA specific B1)
- NDUFS3 (NADH:ubiquinone oxidoreductase core subunit S3)
- ADAM17 (ADAM metallopeptidase domain 17)
- ATP6V1C1 (ATPase H+ transporting V1 subunit C1)
- BNC2 (basonuclin zinc finger protein 2)
- KIAA0319L (KIAA0319 like)
- CDKN2D (cyclin dependent kinase inhibitor 2D)
- CDC14A (cell division cycle 14A)
- ARHGAP22 (Rho GTPase activating protein 22)
- ITGB2 (integrin subunit beta 2)
- AP2S1 (adaptor related protein complex 2 subunit sigma 1)
- CILP (cartilage intermediate layer protein)
- HUNK (hormonally up-regulated Neu-associated kinase)
- DDAH1 (dimethylarginine dimethylaminohydrolase 1)
- ITGBL1 (integrin subunit beta like 1)
- AKR1A1 (aldo-keto reductase family 1 member A1)
- ACAA2 (acetyl-CoA acyltransferase 2)
- FOXO3 (forkhead box O3)
- ITGB6 (integrin subunit beta 6)
- ANK1 (ankyrin 1)
- CBFA2T2 (CBFA2/RUNX1 partner transcriptional co-repressor 2)
- PRDM2 (PR/SET domain 2)
- DLD (dihydrolipoamide dehydrogenase)
- ITGB5 (integrin subunit beta 5)
- DNASE2 (deoxyribonuclease 2, lysosomal)
- ASCL1 (achaete-scute family bHLH transcription factor 1)
- FSHR (follicle stimulating hormone receptor)
- CENPN (centromere protein N)
- ECPAS (Ecm29 proteasome adaptor and scaffold)
- BTD (biotinidase)
- RRN3 (RNA polymerase I transcription factor RRN3)
- YIPF1 (Yip1 domain family member 1)
- CAPG (capping actin protein, gelsolin like)
- DNAH3 (dynein axonemal heavy chain 3)
- NAV2 (neuron navigator 2)
- CASKIN2 (CASK interacting protein 2)
- CALM3 (calmodulin 3)
- NUMA1 (nuclear mitotic apparatus protein 1)
- ARHGAP19 (Rho GTPase activating protein 19)
- POU4F3 (POU class 4 homeobox 3)
- FBXO24 (F-box protein 24)
- GBE1 (1,4-alpha-glucan branching enzyme 1)
- AKAP13 (A-kinase anchoring protein 13)
- CD7 (CD7 molecule)
- DAG1 (dystroglycan 1)
- GAPDH (glyceraldehyde-3-phosphate dehydrogenase)
- IER3IP1 (immediate early response 3 interacting protein 1)
- CALM1 (calmodulin 1)
- PDE4DIP (phosphodiesterase 4D interacting protein)
- KCNN2 (potassium calcium-activated channel subfamily N member 2)

Down-regulated or lower (5):
- ATXN1 (ataxin 1)
- STAT5B (signal transducer and activator of transcription 5B)
- TIMM17B (translocase of inner mitochondrial membrane 17B)
- TSEN2 (tRNA splicing endonuclease subunit 2)
- WDR26 (WD repeat domain 26)
